Organism: Homo sapiens
Source: Enrichr library RNAseq Automatic GEO Signatures Human
Set type: genes differentially expressed between conditions of a GEO RNA-seq study

Up-regulated or higher (250):
ADAMTS9, AEBP1, AFP, AK4, ALCAM, ANGPTL4, ANXA6, AP3S1, APEX1, ARHGAP45, ARHGEF40, ASPNAT, ATP1A3, ATP5F1B, ATP8B2, ATP9A, BCL11A, BEX3, BMF, BST2, C14orf132, CA2, CADM1, CARD8, CCDC8,
CCDC88C, CCNG2, CD24, CDCA7L, CDH6, CDK15, CDKN2A, CDKN2B, CDO1, CERS6, CFH, CGNL1, CHGB, CKB, CLDN10, CNN3, CNTNAP3B, COCH, COL1A1, COL2A1, COL3A1, COL9A2, CPE, CPLX1, CPM,
CRABP2, CSDC2, CSRNP3, CSRP2, CTHRC1, CYFIP2, DBN1, DBNDD1, DDN, DHRS2, DLX1, DLX2, DMKN, DNMT3A, DPYSL3, DUXAP9, E2F5, EFNB3, EHD3, EMP2, EPOP, FABP3, FABP4, FABP5, FABP5P7,
FADS2, FAM171A1, FBLN1, FHOD3, FN1, FOXF1, FOXN3, FSTL1, FYN, FZD2, FZD7, FZD8, GAL, GASK1B, GEM, GFOD3P, GGH, GHR, GJA1, GLB1L2, GLI3, GLUL, GNG11, GPRIN3, GRK3,
HCAR1, HMGA2, HS6ST3, HSPA2, IGFBP2, IGFBP5, IGFBP7, IL11, IQGAP2, IRF2BPL, IRX3, JAKMIP2, JPH1, KANK1, KCNMA1, KLF9, LAPTM4B, LGALS8, LGR5, LIMD2, LIN28B, LIPG, LOX, LPCAT2, LTBP2,
LYPD6B, LZTS1, MACROH2A2, MAOA, MAP1B, MARCHF4, MATN3, MDFI, MEGF10, MEX3A, MGMT, MRC2, MSX2, MT1A, MYB, MYO10, NAV3, NCK2, NDRG2, NES, NFATC4, NIN, OBSL1, OGDHL, OGFRL1,
OTUB2, P3H2, P3H3, PALD1, PCDH7, PCED1B, PCK1, PCLO, PDE8B, PEG10, PERP, PFKM, PLA2G4A, PLBD1, PLIN2, PLTP, PNMA2, PRCP, PTGFRN, PTGS2, PTHLH, PTK7, PTP4A3, PTPN13, PYGL,
RAB15, RAB39A, RCN1, RCSD1, REEP2, RET, RNF157, ROR2, RPL30, RPL7, SALL2, SARM1, SAT1, SEMA3E, SEMA6A, SEMA6B, SESN3, SGK1, SHC3, SHC4, SHISA3, SIX4, SLC1A3, SLC2A3, SLC38A4,
SLC43A3, SLC44A2, SLC9A7, SNCA, SNTB1, SOX2, SOX4, SPARC, SPRY1, SPRY4, SPTB, SRPX, ST6GAL1, SYNGR1, SYT9, TBKBP1, TBX18, TCF4, TCIM, TEAD2, TGFBI, THSD7A, TMEM200A, TMEM63C, TMT1A,
TNNT1, TOX, TPD52L1, TRIB2, TRIM71, TRIM9, TSPYL2, TUBA1A, TUBB2A, TUBB2B, TUBB4A, UNC13A, VGF, VIPR1, WDR25, WNT5A, ZBTB10, ZCCHC24, ZFHX4, ZIC2, ZNF254, ZNF503, ZNF558, ZNF618, ZNF91

Down-regulated or lower (250):
ABCC2, ABCG2, ABLIM3, ACSL5, ACSS1, ADAP1, ADGRG1, ADPRHL1, AGMAT, AGR2, AGRN, AKR1B10, AKR1C1, AKR1C3, ALDH3B1, ANXA2, ANXA3, ANXA4, ARHGAP23, ARHGAP29, ARHGEF16, B3GNT3, B3GNT5, B4GALT4, BCAS1,
BCL2L1, BIN1, C11orf86, C1orf116, C2orf72, C6orf132, CACNA2D4, CALB2, CAPN2, CARD10, CARD11, CAVIN1, CCDC9B, CD59, CD68, CD82, CD9, CDA, CDH1, CDH11, CDH17, CDHR2, CDHR5, CDKN1A, CEACAM6,
CIDEC, CLDN2, CLMP, CMIP, CNTNAP2, COBL, COL17A1, CREB3L3, CRIP1, CTSD, CTSZ, CYP2S1, CYP4F3, DAPK1, DHRS9, DLC1, DOK4, DSP, ECE1, EEIG1, EEIG2, ELFN2, EMP1, ENG, EPB41L1,
EPB41L2, EPCAM, EPHB2, EPPK1, EPS8L2, EPS8L3, EZR, F11R, F3, F5, FA2H, FABP1, FERMT1, FFAR4, FGD5, FHDC1, FMO5, FRMD3, FSTL3, GALNT5, GATA6, GBP3, GCNT3, GJB3, GLI2,
GPR153, GPRC5A, GPRC5B, HGD, HHLA1, HHLA2, HKDC1, HLA-E, HNF4A, HR, HSD3B7, IL13RA2, IL32, INAVA, IQCE, IRF8, ITGB4, ITPR3, KALRN, KHSRPP1, KIAA1549L, KITLG, KLF2, KLF4, KRT19,
KRT7, LAD1, LAMB3, LAMC2, LASP1, LGALS3, LGALS4, LIPH, LMO7, LPAR5, LPIN2, LRP1, LRRK1, MALL, MAPK13, MEAK7, MFSD6, MICAL2, MICALL2, MMP1, MMP15, MOCOS, MST1R, MUC5AC, MUC5B,
MVP, MYO15B, MYO1A, MYO5B, MYOM3, NAV1, NCEH1, NECTIN1, NFATC2, NHSL3, NMNAT2, NQO1, NTSR1, OAS1, OAS3, OCLN, OPTN, OTULINL, P2RY2, PAPSS2, PCDH1, PCSK5, PCSK9, PCYT2, PDGFA,
PHETA1, PLAAT3, PLCD3, PLEK2, PLPP2, PLXNB2, PODXL, POLM, PRODH2, PRSS3, PTK2B, PTPRH, PYGB, RAB11FIP1, RAB3B, RAP1GAP, REG4, RETSAT, RHOD, S100A10, S100A16, S100P, SACK1H, SAMD9, SCGB3A2,
SDR16C5, SEMA3B, SEMA4G, SERPINB1, SERPINB5, SERPINB6, SERPINE1, SGPP2, SH3BGRL3, SHROOM3, SIRPA, SLC16A3, SLC22A3, SLC2A1, SLC44A3-AS1, SLC67A1, SLC9A2, SNAI2, SPHK1, SRC, ST3GAL1, STAP2, SULF2, SYTL2, SYTL4,
TESC, TFF1, TFF2, TGM2, TGOLN2, TINAGL1, TJP3, TMBIM1, TMEM45B, TNFRSF14, TSPAN1, TSPAN3, TSPAN5, TSPAN8, TTC22, TUBAL3, UGT2B7, UNC13D, USH1C, VIL1, VSIR, VSTM2L, WNT7B, WSCD1, XRCC4

Gene list: Profile Caov2 Primary Recurrent GSE133663 1
Study: GSE133663
